Organism: Homo sapiens
Source: Enrichr library LINCS L1000 Chem Pert
Set type: genes differentially expressed after treatment with a drug or compound
Resource: https://clue.io/

Up-regulated or higher (22):
AEBP1, AKR1C1, BTN3A3, CALD1, COL11A1, DACT1, ERAP2, FKBP14, KCNMA1, KDELR3, LRRC15, MAGEA3, MAGEA6, MFAP5, P4HA1, PLLP, PTGIS, SERPINE2, SERPINF1, SFRP4, THBS2, YIF1A

Down-regulated or lower (38):
CCNG2 TACSTD2 SNAP25 BHLHE40 RND3 GAS1 FZD7 IER5 TM4SF1 CDC25B PHLDA2 BID ID1 CCNA2 PLK2 MKNK2 MYC HES1 DNAJB1 EIF5 NIBAN1 CLU PLCB1 HHEX MPO
AZGP1 TFAP2A SLC7A11 CTSG SVIL PPL NR4A2 HOXA5 CFB IER2 TUBA4A CD24 TNFSF10

Gene set: LJP006 BT20 3H-mitoxantrone-10
